Organism: Homo sapiens
Source: Enrichr library L1000 Kinase and GPCR Perturbations
Set type: genes differentially expressed after knockdown, knockout, mutation or overexpression of the named gene
Resource: https://clue.io/

Up-regulated or higher (300):
PDZD7, IZUMO4, BCL2L10, CDC14A, TLL2, NOP14-AS1, NDOR1, DDX28, RPL13A, ATP2B3, LOC646934, OR10C1, HAP1, RIMS2, EFCAB6, KRT9, COLQ, DRD2, SOX30, KSR1, ZNF225, TRD, RNF17, CCT8L2, OR1A1,
GSG1, DCHS2, OR2F2, GDNF, DRD3, GRIN2C, SCNN1D, TRAF6, HEXA-AS1, CDH20, OR7E19P, WRNIP1, ABRAXAS2, LZTR1, CHRNB4, RSPH6A, PCDHA2, OR7C1, IFT54, ADAMTS7, PSD, ACSBG2, RECQL5, LOC100131510, KEAP1,
GPR45, ADGB, NTN3, LOC729799, DNAI1, TEX15, OR5I1, CACNA1B, OR2B6, ELL, PDCD1LG2, PCDHB1, KIR2DL4, ACRV1, ADCYAP1R1, GOSR2, C10orf88, DNAAF8, VENTXP1, GFRA2, ESPN, TBX19, ASMTL-AS1, EFR3B, UTP3,
RBM48, PHF7, SCNN1G, FOXN1, XIAP, GH2, LOC145678, SLC12A4, SLC6A2, GJA9, HLA-DRB4, SUGP1, UBE3A, HSPA1L, DGKQ, TCL6, PMFBP1, FASTKD4, AP2A2, PBOV1, MEAK7, LATS1, MORC1, RSPH14, TRMT1,
TMEM209, DCAKD, KRTAP4-7, ABCG4, TPT1, PRM1, MIP, KCNA4, BRDT, LDHAL6B, OPRK1, KCNC3, BMP8B, ZFTRAF1, NEU2, PDIA2, RNF32, HYAL4, ANKRD7, FMO6P, GABRG3, GPR50, LZTS1, MAU2, CRACDL,
TEF, FAM204A, CATSPERB, ESRRB, CDADC1, CACTIN, SMIM2, DDX4, GAGE1, AZGP1P1, SEMA7A, NEUROD4, LINC00837, KCNV2, GBX1, TAS2R9, MED25, PPIEL, MAGEB4, PAX7, PSORS1C1, PAX3, LCOR, ADGRF1, TRPC5,
ID2B, KLHL20, TOX4, PUF60, HYDIN, ZNF79, HES2, CDK13, SULT4A1, PPIL2, PCDH11X, ZNF518A, ECEL1, USP2, CCDC30, CHRNA6, MTHFR, PGK2, DKKL1, SPACA1, AAGAB, HRH2, PREX2, TRPC3, USP5,
TCP11, ZNF236, HIF3A, CELF3, CFAP46, GRK4, CT55, SYNGR4, SHCBP1L, UBQLN3, INSL6, TSNAXIP1, KIR2DS4, CST8, CYLC1, KIF25-AS1, NPHS1, GP5, ASIC3, ZKSCAN8, LOC100130741, AP1AR, DSTYK, RAB9BP1, GK2,
IQCH, TRPM1, TSKS, DCC, CDKN2D, CPLX2, SPACA9, ZNRF4, LOC730227, PRM2, CTAGE1, AURKC, DNAI2, OR2H1, RGS12, FNDC8, PFDN6, ADAM5, PKM, MTMR8, MED16, PKNOX1, KRT19P2, CFAP74, RUNX2,
ZMYND10, NOS1, IGHG1, KCNJ5, ZBTB33, ACTL7A, GPR135, PHAF1, CDH9, HLA-DOA, CCIN, PRDM16, RPS16, ZNF280B, ARMCX4, FBXW10B, PDE11A, MCF2, CNNM2, KIF17, ADAM30, FBXL18, TEX28, PIN1P1, PPIP5K1,
PEX16, HDAC11, RBMXL2, RAD52, SLC25A31, OR2H2, FRMD8, ASIP, TRMT44, RUBCN, PLA2G6, CATSPERZ, ZNF234, BTBD7, GRIN2B, ADAM20, H2AP, IFNA6, MINAR1, ACKR5, RPL7, CCDC70, CCDC82, OBP2A, XIST,
OR2J2, PRPS1L1, OTUD7B, ZNF471, DAZL, ADCY10, PCYT1A, OR10H2, OR3A2, CA5B, CT62, RPS2P45, RFPL3S, FLJ20712, ASTN1, SENP3, KLHL35, APC2, AGRP, CHRNA3, RAG2, KRT37, FAM182B, FLJ13224, ATF7

Down-regulated or lower (300):
AANAT, ABCB9, ABHD5, ACAA2, ACADL, ADAMTS20, ADAMTS6, ADAMTS8, ADAMTSL4, ADD2, ADGRE3, AGRN, AKAP1, ALDOAP2, ANK1, ANP32A-IT1, ARHGAP24, ART4, ASH1L, ATAD5, ATP1B4, ATP6V1D, ATXN2L, BCAM, BCKDK,
BMP10, BMP2K, BPHL, BPNT1, BTNL2, C13ORF41, C2CD5, CACNA1S, CACNG5, CALR, CARD10, CAV3, CCNI, CDC5L, CDK18, CDON, CELA3A, CELA3B, CEP15, CHAF1B, CHRNE, CLSPN, COA1, COL4A3, COL4A6,
CREG1, CRX, CRYGA, CRYGB, CSNK1G1, CTF1, CYFIP2, CYP7B1, DAO, DCAF13, DDR1-DT, DDX11, DELE1, DELEC1, DMC1, DOP1B, DSTNP2, E2F3, EFCC1, EHMT1, EIF2AK3, EMILIN2, EMX1, ENTPD5, EPM2A,
ETV3, EXOC6B, F11, FABP2, FAM186A, FASTKD2, FGF16, FGFR1, FLT1, FRMD4B, FSHR, GART, GAS8-AS1, GBF1, GBX2, GDAP2, GEMIN8, GGTLC2, GIT2, GJA8, GJD2, GP6, GRIK3, GRM8, GRPR,
GTPBP2, H3C12, HAO2, HCFC1, HCRTR2, HIGD1B, HLCS, HNMT, HOXC5, HR44, HTR3B, IFNA16, IFNA21, IFNA7, IFNA8, IL1RAPL2, IL21, IL26, IL3, IL9R, INS, ITGB1BP2, JAK3, JMJD6, KATNA1,
KCNA10, KCNAB3, KCNB2, KCND1, KCNH6, KCNJ10, KCNMB2, KEL, KHDRBS2, KIF1C, KIF21B, KIF24, KIRREL1, KNL1, KRTAP1-3, KYAT1, LAMA4, LIMD1, LINC01963, LINC02249, LOC100287387, LOC100287483, LOC100294145, LOC100507164, LRTM1,
MAGEC3, MAPK7, MAST2, MATN1, MATN3, MCHR1, MED14, MGAT1, MPPE1, MSI1, MTAP, MTFR1, MTMR10, MTRF1L, MYOZ3, NAA50, NAG18, NCKIPSD, NFATC2IP, NFATC3, NSUN7, OCLM, OR12D3, OR2J3, ORAI3,
P3H3, PADI4, PAPOLB, PAQR5, PARN, PART1, PAX4, PAXBP1, PCDHB8, PCYOX1, PDE6H, PDLIM5, PDPR, PDXDC1, PFN1, PHKA2, PHLDA2, PIGL, PKD1L1-AS1, PKD2, PLA2G12A, PPIC, PPIF, PPP1R3A, PPY,
PRDM5, PRG3, PRG4, PRKG1, PROZ, PRSS23, PSTPIP1, PTGIS, PTH, PTPN1, PTPRJ, PYCR1, QPCTL, RABEP2, RASSF9, RAVER2, RHD, ROM1, RPL3, RPL34, RPS6, RPS7, RRAGA, SCAF8, SDC1,
SDHB, SEMG2, SETMAR, SGCA, SHMT1, SHMT2, SIGLEC5, SLC16A10, SLC1A7, SLC22A7, SLC25A5, SLC2A4, SLC35E1, SLC37A4, SLC38A2, SLC4A7, SLC9A3, SLC9A7, SMAD4, SMARCC1, SMARCD1, SMO, SORCS3, SOX14, SPAG7,
SPG21, SRCAP, STX4, SYNJ2, SYPL1, TACR3, TACSTD2, TAL1, TARS1, TCP10L, TEK, TGFB1, TGFB3, THSD4, TIMELESS, TIMM17B, TM9SF3, TMC7, TMPRSS15, TOP3A, TRAPPC9, TRIM10, TRIM15, TRPC7, UBE2A,
UGDH, UNC93A, UROD, UTY, VDAC1, VDR, VEZT, VGLL3, WAS, WASHC5, WDR26, WDR76, WNK1, ZFP36L1, ZMYM2, ZMYM6, ZNF154, ZNF208, ZNF257, ZNF362, ZNF484, ZNF550, ZNF682, ZNF81, ZNF93

Gene list: ALK knockdown 96h MCF7
